Rucaparib (phosphate)_SW 1271
Homo sapiens, Harmonizome dataset Tahoe Therapeutics Tahoe 100M Perturbation Atlas

Rucaparib (phosphate) perturbation in SW 1271 cell line (Tahoe Therapeutics)

Set type: drug perturbation
Association: gene-drug perturbation associations by differential expression of gene following drug perturbation
Measurement: gene expression by RNA-seq

Increased expression (100):
- GAPDH (glyceraldehyde-3-phosphate dehydrogenase)
- TAF1D (TATA-box binding protein associated factor, RNA polymerase I subunit D)
- TOP2A (DNA topoisomerase II alpha)
- WAC (WW domain containing adaptor with coiled-coil)
- HNRNPA2B1 (heterogeneous nuclear ribonucleoprotein A2/B1)
- GOLGA4 (golgin A4)
- HSP90AA1 (heat shock protein 90 alpha family class A member 1)
- PABPC1 (poly(A) binding protein cytoplasmic 1)
- ANLN (anillin, actin binding protein)
- DIAPH3 (diaphanous related formin 3)
- NAMPT (nicotinamide phosphoribosyltransferase)
- RBM39 (RNA binding motif protein 39)
- ANXA2 (annexin A2)
- SPAG9 (sperm associated antigen 9)
- ZNF292 (zinc finger protein 292)
- TXNRD1 (thioredoxin reductase 1)
- NUP58 (nucleoporin 58)
- SETD5 (SET domain containing 5)
- TPX2 (TPX2 microtubule nucleation factor)
- SLC2A3 (solute carrier family 2 member 3)
- NPM1 (nucleophosmin 1)
- NAP1L1 (nucleosome assembly protein 1 like 1)
- CANX (calnexin)
- SMC4 (structural maintenance of chromosomes 4)
- NUCKS1 (nuclear casein kinase and cyclin dependent kinase substrate 1)
- ANKRD28 (ankyrin repeat domain 28)
- HSP90AB1 (heat shock protein 90 alpha family class B member 1)
- CALU (calumenin)
- TMEM263 (transmembrane protein 263)
- ECT2 (epithelial cell transforming 2)
- HELZ (helicase with zinc finger)
- COPB1 (coat protein complex I subunit beta 1)
- MARCHF6 (membrane associated ring-CH-type finger 6)
- MIS18BP1 (MIS18 binding protein 1)
- COG5 (component of oligomeric golgi complex 5)
- RSRC2 (arginine and serine rich coiled-coil 2)
- LCORL (ligand dependent nuclear receptor corepressor like)
- EEF2 (eukaryotic translation elongation factor 2)
- PTMA (prothymosin alpha)
- MKI67 (marker of proliferation Ki-67)
- PPP6R3 (protein phosphatase 6 regulatory subunit 3)
- HSP90B1 (heat shock protein 90 beta family member 1)
- UBR5 (ubiquitin protein ligase E3 component n-recognin 5)
- PHIP (PHIP subunit of CUL4-Ring ligase complex)
- WDR45B (WD repeat domain 45B)
- ITGB1 (integrin subunit beta 1)
- PJA2 (praja ring finger ubiquitin ligase 2)
- ANXA1 (annexin A1)
- DEK (DEK proto-oncogene)
- EIF4G2 (eukaryotic translation initiation factor 4 gamma 2)
- YBX3 (Y-box binding protein 3)
- XPO1 (exportin 1)
- YBX1 (Y-box binding protein 1)
- HNRNPU (heterogeneous nuclear ribonucleoprotein U)
- DSCAM (DS cell adhesion molecule)
- FXR1 (FMR1 autosomal homolog 1)
- KIF5B (kinesin family member 5B)
- POLR2A (RNA polymerase II subunit A)
- TENT2 (terminal nucleotidyltransferase 2)
- ARL6IP1 (ARL6 interacting reticulophagy regulator 1)
- CKAP2 (cytoskeleton associated protein 2)
- OLA1 (Obg like ATPase 1)
- MYH9 (myosin heavy chain 9)
- MT2A (metallothionein 2A)
- SET (SET nuclear proto-oncogene)
- BIRC6 (baculoviral IAP repeat containing 6)
- SPTBN1 (spectrin beta, non-erythrocytic 1)
- SREK1 (splicing regulatory glutamic acid and lysine rich protein 1)
- CHD1 (chromodomain helicase DNA binding protein 1)
- QKI (QKI, KH domain containing RNA binding)
- RPL23 (ribosomal protein L23)
- CLTC (clathrin heavy chain)
- PSMD14 (proteasome 26S subunit, non-ATPase 14)
- TBK1 (TANK binding kinase 1)
- PPP2CA (protein phosphatase 2 catalytic subunit alpha)
- CENPF (centromere protein F)
- TM4SF1 (transmembrane 4 L six family member 1)
- RBPJ (recombination signal binding protein for immunoglobulin kappa J region)
- CXCL8 (C-X-C motif chemokine ligand 8)
- TTK (TTK protein kinase)
- TRA2A (transformer 2 alpha homolog)
- ARRDC3 (arrestin domain containing 3)
- WDR43 (WD repeat domain 43)
- KIF4A (kinesin family member 4A)
- SF3B1 (splicing factor 3b subunit 1)
- EIF2S2 (eukaryotic translation initiation factor 2 subunit beta)
- NUP153 (nucleoporin 153)
- AP3B1 (adaptor related protein complex 3 subunit beta 1)
- RPS3 (ribosomal protein S3)
- HILPDA (hypoxia inducible lipid droplet associated)
- AHCTF1 (AT-hook containing transcription factor 1)
- CKAP5 (cytoskeleton associated protein 5)
- ATP13A3 (ATPase 13A3)
- MATR3 (matrin 3)
- TUBB (tubulin beta class I)
- SEC23A (SEC23 homolog A, COPII component)
- HSPA8 (heat shock protein family A (Hsp70) member 8)
- XRN2 (5'-3' exoribonuclease 2)
- NBAS (NBAS subunit of NRZ tethering complex)
- KIAA1958 (KIAA1958)

Decreased expression (100):
- PLOD2 (procollagen-lysine,2-oxoglutarate 5-dioxygenase 2)
- HMGA2 (high mobility group AT-hook 2)
- KCNMA1 (potassium calcium-activated channel subfamily M alpha 1)
- TMSB10 (thymosin beta 10)
- ZC3HAV1 (zinc finger CCCH-type containing, antiviral 1)
- ZSWIM6 (zinc finger SWIM-type containing 6)
- SERPINE2 (serpin family E member 2)
- ZBTB20 (zinc finger and BTB domain containing 20)
- IGFBP3 (insulin like growth factor binding protein 3)
- IMMP2L (inner mitochondrial membrane peptidase subunit 2)
- FNDC3B (fibronectin type III domain containing 3B)
- AGAP1 (ArfGAP with GTPase domain, ankyrin repeat and PH domain 1)
- RIGI (RNA sensor RIG-I)
- DST (dystonin)
- UACA (uveal autoantigen with coiled-coil domains and ankyrin repeats)
- RAI14 (retinoic acid induced 14)
- MTHFD1L (methylenetetrahydrofolate dehydrogenase (NADP+ dependent) 1 like)
- HIVEP2 (HIVEP zinc finger 2)
- PRSS23 (serine protease 23)
- PRKCA (protein kinase C alpha)
- NALCN (sodium leak channel, non-selective)
- INTS6 (integrator complex subunit 6)
- SH3KBP1 (SH3 domain containing kinase binding protein 1)
- PCED1B (PC-esterase domain containing 1B)
- PMEPA1 (prostate transmembrane protein, androgen induced 1)
- N4BP2L2 (NEDD4 binding protein 2 like 2)
- PRR16 (proline rich 16)
- ARHGEF28 (Rho guanine nucleotide exchange factor 28)
- ATM (ATM serine/threonine kinase)
- EGFR (epidermal growth factor receptor)
- SLC38A2 (solute carrier family 38 member 2)
- SPOCK1 (SPARC (osteonectin), cwcv and kazal like domains proteoglycan 1)
- SVIL (supervillin)
- SEMA3C (semaphorin 3C)
- EGR1 (early growth response 1)
- PRH1 (proline rich protein HaeIII subfamily 1)
- PTPRK (protein tyrosine phosphatase receptor type K)
- BICD1 (BICD cargo adaptor 1)
- CD55 (CD55 molecule (Cromer blood group))
- MAP4K4 (mitogen-activated protein kinase kinase kinase kinase 4)
- RAD51B (RAD51 paralog B)
- COL5A1 (collagen type V alpha 1 chain)
- DPYD (dihydropyrimidine dehydrogenase)
- ATG7 (autophagy related 7)
- AEBP2 (AE binding protein 2)
- PITPNC1 (phosphatidylinositol transfer protein cytoplasmic 1)
- ATXN1 (ataxin 1)
- SEMA3A (semaphorin 3A)
- PODXL (podocalyxin like)
- CD44 (CD44 molecule (IN blood group))
- ITGA2 (integrin subunit alpha 2)
- TIMP1 (TIMP metallopeptidase inhibitor 1)
- CMIP (c-Maf inducing protein)
- TIMP2 (TIMP metallopeptidase inhibitor 2)
- SMYD3 (SET and MYND domain containing 3)
- GPC5 (glypican 5)
- MAML2 (mastermind like transcriptional coactivator 2)
- NT5E (5'-nucleotidase ecto)
- BRIP1 (BRCA1 interacting DNA helicase 1)
- SLCO4A1 (solute carrier organic anion transporter family member 4A1)
- SLC25A37 (solute carrier family 25 member 37)
- IFIT2 (interferon induced protein with tetratricopeptide repeats 2)
- BMPR2 (bone morphogenetic protein receptor type 2)
- PHLDB2 (pleckstrin homology like domain family B member 2)
- PRG2 (proteoglycan 2, pro eosinophil major basic protein)
- BPTF (bromodomain PHD finger transcription factor)
- IGF2 (insulin like growth factor 2)
- ENO2 (enolase 2)
- RBMS1 (RNA binding motif single stranded interacting protein 1)
- ZNF638 (zinc finger protein 638)
- FARP1 (FERM, ARH/RhoGEF and pleckstrin domain protein 1)
- WARS1 (tryptophanyl-tRNA synthetase 1)
- TRPC1 (transient receptor potential cation channel subfamily C member 1)
- HERC4 (HECT and RLD domain containing E3 ubiquitin protein ligase 4)
- ITGB4 (integrin subunit beta 4)
- ABR (ABR activator of RhoGEF and GTPase)
- ANGPTL4 (angiopoietin like 4)
- PTK2 (protein tyrosine kinase 2)
- VCL (vinculin)
- NIBAN2 (niban apoptosis regulator 2)
- SASH1 (SAM and SH3 domain containing 1)
- UBE2E2 (ubiquitin conjugating enzyme E2 E2)
- PKM (pyruvate kinase M1/2)
- ASAP1 (ArfGAP with SH3 domain, ankyrin repeat and PH domain 1)
- IGF2BP3 (insulin like growth factor 2 mRNA binding protein 3)
- DDX60 (DExD/H-box helicase 60)
- BTG1 (BTG anti-proliferation factor 1)
- FMN1 (formin 1)
- SKIL (SKI like proto-oncogene)
- IL1RAP (interleukin 1 receptor accessory protein)
- MYO10 (myosin X)
- PALM2AKAP2 (PALM2 and AKAP2 fusion)
- FLNB (filamin B)
- MYO9A (myosin IXA)
- DSE (dermatan sulfate epimerase)
- ZC3H12C (zinc finger CCCH-type containing 12C)
- GBE1 (1,4-alpha-glucan branching enzyme 1)
- LRRC49 (leucine rich repeat containing 49)
- SERPINE1 (serpin family E member 1)
- TIAM2 (TIAM Rac1 associated GEF 2)
